# CRCGN017_MCF10A.TP53.M_24H:B19

Organism: Homo sapiens
Source: Harmonizome dataset Carcinogenome Chemical Perturbation Carcinogenicity Signatures
Set type: small molecule perturbation
Association: gene-small molecule perturbation associations by differential expression of gene following small molecule perturbation
Measurement: gene expression by L1000 assay

1-nitropyrene 99.1 um perturbation at 24 h in MCF10A.TP53.M (Carcinogenome)

Increased expression (11):
BZW2, ABHD4, E2F2, ACAA1, CDCA4, DHRS2, DKK1, DDX42, SLC25A13, RAB21, MYBL2

Decreased expression (20):
- PCNA (proliferating cell nuclear antigen)
- DIPK1A (divergent protein kinase domain 1A)
- ATF5 (activating transcription factor 5)
- MRPS2 (mitochondrial ribosomal protein S2)
- CCNB1 (cyclin B1)
- PAEP (progestagen associated endometrial protein)
- PUF60 (poly(U) binding splicing factor 60)
- IDH3B (isocitrate dehydrogenase (NAD(+)) 3 non-catalytic subunit beta)
- PPP1R26 (protein phosphatase 1 regulatory subunit 26)
- COG2 (component of oligomeric golgi complex 2)
- ECH1 (enoyl-CoA hydratase 1)
- DDRGK1 (DDRGK domain containing 1)
- TMEM230 (transmembrane protein 230)
- SNRPB (small nuclear ribonucleoprotein polypeptides B and B1)
- CDS2 (CDP-diacylglycerol synthase 2)
- ATP11B (ATPase phospholipid transporting 11B (putative))
- ITPA (inosine triphosphatase)
- MAVS (mitochondrial antiviral signaling protein)
- SEC16A (SEC16 homolog A, endoplasmic reticulum export factor)
- ZNF133 (zinc finger protein 133)
